Set: HDACi-4b Treated PBMCs From Friedreich Ataxia Carriers Vs Controls GSE30933
Species: Homo sapiens
Database: Enrichr library HDSigDB Human 2021
Study: GSE30933
Set type: gene signatures collected for Huntington's disease research
Resource: https://www.hdinhd.org/

Genes (957):
TMEM120A, HPS3, CRAT, TMEM115, LTBP4, SHFL, PAICS, GATAD2B, ATP5F1B, UBAC2, LOXL3, TMEM200A, VPS28, SIRPB1, CALY, ABCE1, NME1-NME2, TDRD1, WDR86, TRIP13, GTPBP4, ACAT2, MICAL1, NIP7, SDR16C5,
TELO2, SCAMP3, NET1, CEP55, RTCA, ALG3, KCTD20, RNF216, ADO, SGPP1, RHPN2P1, PSIP1, CTSF, ALS2CL, NTN5, CCDC120, ARPC4, SLC26A11, IL38, THRA, LEF1, ZFHX2, MRPS10, TCIRG1, ZYG11B,
DENND1C, TMEM175, NUDT16L1, C1QL2, DCXR, TNNC1, FBXW4, PNMA3, PAN3, ALG13, PRKRA, HEXD, TCF25, NOXA1, TPD52L2, GPN1, PPP4R3B, BLOC1S5, DOCK10, SHARPIN, CSAD, CLDN15, EIF5AL1, RICTOR, NOL12,
TAF10, METRNL, TFRC, POLE3, ITGAL, SSH3, NSUN5P2, POLR2B, ENTPD6, NOAZFP, PDCD10, NOL7, UQCRHL, TP53I13, PSME1, LMNA, TNFRSF10B, P4HA2, COL18A1, HGS, PAPOLA, ZP3, MYH10, PI4K2B, DHDH,
PI4KB, PLEC, ADCY3, BAG6, CENPA, PTCD1, NAE1, CCDC71, ASAH1, MST1L, H4C1, KAT2A, CMC2, DTNBP1, RPUSD4, DPM1, ZDHHC20, PATJ, HAGH, H4C9, RPLP1, GINS2, UBE2NL, KIF2C, STMN3,
SPC25, REEP6, UBE2C, GABBR1, UBE2K, DDX47, PDIK1L, PAQR4, NFIX, EMP1, BAIAP2L2, IFT25, GIPC1, ACAP3, CINP, ASPSCR1, BANP, CDCA5, RDM1, PSG8, CLIC6, RMI2, SETD3, STIL, DNM1,
CDK11A, H4C12, FHIP2A, RBM15, MFF, TMEM94, STK26, RPL27A, NIN, NFKBIA, USF1, MTRR, TKFC, VCAM1, BUB1B, SUZ12, FICD, ABTB1, HACD4, NCBP2, MCRIP1, MBD6, YPEL3, ARHGEF2, H4C5,
ALOX5, TRIM3, HMMR, NSMCE1, B4GALT7, PLCB2, UBXN6, SLK, MRPL43, UBE2T, TRIM38, CLDN7, SNX8, EXOSC6, ARHGAP27, H4C6, NFYA, CHD1, H4C2, RIOX1, OCIAD2, DIDO1, HBE1, CDK11B, CHEK1,
KBTBD11, ZNF507, CAPG, TIMM17B, RPP40, PPP2R3B, EBNA1BP2, TUBG2, CDK6, FLCN, CCS, PHF19, STRADA, SEPTIN2, PLA2G15, SDE2, SIGIRR, GPX1, LAMTOR4, H4C16, SLC38A11, ADORA2A, SUB1, CDK5RAP3, DDIAS,
ILDR1, JOSD1, CDC123, NAPB, SLC25A46, PLEKHG4, PIGG, CCDC162P, GAK, ITGA5, OSGIN1, MED16, CAPZA1, CNN3, VEZF1, NUDT14, ACCS, PUS7, SYNCRIP, KIF1A, BTN2A3P, IZUMO4, CFAP410, SLC8B1, BCCIP,
GPX7, CAMKK2, TSPAN32, CSNK1G3, RAB10, ELF4, EXTL2, FBXO44, TM2D1, NSUN5, RDH10, LTB4R, WASH3P, APOLD1, SIRPG, KIF11, VCF1, E4F1, SRPRA, GALM, MAP4K5, MOB1B, THEM6, PMPCB, DGCR6L,
ACTR1A, SULT1A3, RAB2A, ITGB1BP1, TMEM80, NEK1, KHDRBS1, RAPGEF6, OCEL1, RPP25L, ZNF106, NDUFB5, ZNF800, EFEMP2, ANKHD1-EIF4EBP3, COMMD3-BMI1, LDHA, CRELD1, ZWINT, PDHX, MAPK1, NCK2, BZW2, CXCR4, RPS6KB1,
AVPI1, DENR, POLQ, SEMA4F, VDAC2, KIF2A, EHMT1, MYBL2, POMT1, OSBPL7, H4C11, TUBB3, PIN1, MSN, UBE2J1, BIN2, GALK1, CEP250, YTHDC1, SCD, SDR39U1, MAN1B1, TAPBP, AOC1, GNAS,
SEPTIN7, BSCL2, LCN12, SKA1, MAP4, PRRT2, TRABD, OPRD1, CFP, CEACAM6, NFKBIZ, SLC5A8, GEMIN2, CDH23, CPT1B, PIDD1, ARHGAP4, TRIM37, ASCC2, TRIM44, CA11, NKRF, ERH, PSMA2, PSMA3,
TMEM234, E2F1, DPEP2, POLR1B, SREBF2, HMGCL, IFT38, RGL2, AGAP3, ELANE, CD47, HAUS2, LTBP2, HBD, CKAP2L, ZBTB25, CCDC59, STIP1, ITCH, SF3A2, TAF15, IRF2BP2, DGAT1, CPSF1, CYTH4,
PCED1A, VCP, LPP, LDOC1, NAPSA, HSPH1, SLC16A11, CCNB2, TPRA1, LTV1, HGH1, POLR2C, DGCR6, KMT5C, ADHFE1, UQCRH, CAT, ATG16L2, COXFA4, CEACAM7, ATP6V1G1, PSG7, TMX2, RNF141, HOXB4,
PSMA4, CEP135, ENOPH1, PCYT2, DNAJB2, ANKHD1, MELK, CCT8, CFAP47, PRDM8, DHRS11, KRT72, RAPGEF1, DYRK1A, LAPTM4B, TWNK, UCHL5, C1QBP, DPEP3, PTMA, NCBP2L, SLC35B3, DYNLRB1, IMPA1, LEMD3,
SULT1A1, CCDC106, TPR, MRPL32, PNPLA7, MAPK13, UGGT1, TAOK1, SMG1, RNPEP, CABIN1, ZNF641, SORBS1, KIF20A, ARHGAP12, FAM13B, MICB, RSRP1, FAHD2A, FAHD2B, COG1, ADAM15, BRAT1, SLC25A36, NADSYN1,
DMAC1, ATP2C1, H4C15, CCND2, SLC29A2, TNK2, SH2B3, MYCN, ZNF213, EIF5A, ZGPAT, PPP1CC, JAZF1, PLCD1, BTN2A2, FLYWCH1, RSBN1, LPAR6, WASH2P, VAMP7, NAP1L1, RGS11, RUSF1, COX15, NME2P1,
ATP6V0A1, HEATR5B, MYCBP2, NCOA4, DLAT, PHF21A, MGAT1, MRPS28, UROS, LZTR1, TRNT1, LAT, KYAT3, EXOSC3, NTAQ1, SMARCD3, CTSD, MTHFD2, RARS1, SLAIN1, DTX1, GNA13, METTL5, PCMT1, GIMAP6,
MVB12A, MAMDC4, AUH, CAPN11, SRPK1, OXR1, CUL5, DPM3, MRPL3, MRPS17, ADA, WDR6, PSG3, MOB3A, NUP155, VANGL2, NABP2, TNPO1, RAB38, DUSP8, KIF15, ACADVL, BNIP2, ZNF784, ARMCX4,
MED12, CASD1, SDAD1, MKLN1, ABHD16A, DCTPP1, DCK, EIF4A2, STK17B, TSPAN5, STX1A, ADI1, EZR, RECQL, TARS1, SLC1A5, SIGLEC6, PIM1, CD69, LSM5, NIPSNAP2, PSG4, COMMD2, LCOR, ABI1,
AMY2B, GYPC, WNT10B, WASH6P, PSTPIP1, TUBB2B, COL6A1, PLXNA3, CEP152, HSD17B14, ZNF653, MRS2, TMEM106C, RPA3, H4C3, ZMYM2, CEACAM1, TMEM237, COMMD8, RNF123, SERPINE2, PTGER4, LCLAT1, ZNHIT3, TTC19,
CD44, LRSAM1, NLGN2, AGTPBP1, KLF2, FLAD1, RAB4B, ADPRM, NRBP2, NEIL1, ABCB10, NUSAP1, EEF1E1, DCUN1D1, TPX2, CPSF2, AMY1A, RHBDD2, ZYX, SSRP1, DDX41, RRP15, SLC43A2, NDFIP2, PASK,
ATP6AP2, TRIOBP, HBB, UHRF1, SETDB2, ACOT7, SCOC, WASHC1, ASB1, APOBR, SLC3A2, TRRAP, RHPN2, GOLGA7, NUP205, SLC5A11, ARHGAP30, MRPL1, ZMYM4, SFPQ, MYB, GORAB, KIF1C, TNFRSF9, RNF166,
PRSS16, FRS3, RENBP, RRM1, G3BP1, CENPE, DECR2, TMEM219, TNFRSF10A, CD164, SERBP1, BRD4, TK1, TOPBP1, AHRR, SRSF2, SLC35C1, P3H3, PCF11, CYP1A1, ROBO3, CSTF3, COX19, IGFLR1, INSL3,
TTK, C1QTNF6, TMEM205, NPEPL1, COPG1, MLLT6, HSPA9, TYSND1, RAB3GAP1, PLXDC1, MSH6, STAT1, CEP350, PGM2L1, ITPR1, HPSE, ASXL2, CD33, RBM43, FNDC11, TBC1D2B, FAM193B, CDKN3, P2RX1, ITK,
CPQ, TNFRSF10C, SELENOM, SNX20, HSP90AA1, PKD2, SYNE4, AMY1C, RPL8, RNASEH1, ACTR6, COL9A2, GNE, PYCR1, ASPM, GTF2F1, GTPBP2, CNNM3, MXD4, JCHAIN, PSMD6, SPARC, EIF3G, UBR7, POP5,
CDK1, TRIM65, FLNB, WDFY1, ZBTB48, GRPEL2, AMY2A, CENPF, LYSMD2, CAPN3, RIMS4, IL4R, RCN3, ANK3, TNFRSF14, GALK2, ZNF541, EMD, GSTM3, KCTD17, STRAP, GNL1, HCFC1, KIF14, WASH4P,
TENT4A, ARHGAP33, VKORC1, COMMD10, RIPK3, DNAJC4, TOP2A, RPS19BP1, PIGY, NSMF, PAIP2, CHD7, APLP2, FARSB, MAD2L1, AKAP8L, WDR97, ZNF446, DTL, SFT2D3, ARL6IP1, GSPT1, LMBRD1, IGSF9B, SELENOO,
DUSP12, DSCC1, TMC8, KLHL22, MRPL13, EML3, TRPM4, TERF2IP, TNFSF10, GGNBP2, TRAF1, TYMS, MAP3K9, PRG4, COMT, MRPL11, ZNF346, ABHD4, FAM3A, DAGLB, TIMELESS, BUB1, NCAPG, NME3, CMIP,
SNRPC, SAMD3, PSMD11, RNASE4, RAB5C, PHYKPL, CAND1, TP53, FBXW7, RRAS, LTK, WNT10A, DEK, HSP90AA4P, TAGLN, PSG6, PHF12, MLPH, H4C13, SLC25A34, MARCHF7, IL2RA, UBE2G1, EAF2, NME2,
TRIP6, LRCH4, COL6A2, HYAL3, HNRNPR, STAG2, DNAJC14, RCL1, PCNP, HSPA14, TOMM20, MICA, ENO3, ESRP1, RBMX, ICA1L, UBAP2, GRAMD1C, CORO6, GSDMD, DPP7, VBP1, MGST3, DUSP4, SNRK,
SLC67A1, TYK2, EXO1, H4C4, ID2, MFHAS1, CDCA2, TAF5L, ARMCX2, TUT1, XPO1, RPS6KA3, COBLL1, CAMK1D, PSG1, LACTB2, TPM2, SULT1A4, SLC25A19, NUFIP2, CPSF6, AMT, MSL3, PLEKHF1, CEACAM5,
SPATA13, FIG4, DLGAP5, BAZ1A, CDK10, INTS6, DCUN1D5, CGGBP1, H4C14, TNFRSF10D, MRTO4, SIPA1, CES4A, H2AJ, FBXO7, ZNF746, MIS18BP1, CAV3, EFHB, ZFAND2B, GUCD1, RBM45, P3H1, ARMCX3, ATP5PD,
RASSF7, SPAST, EIF4G2, PIGQ, PPM1K, TFPT, GLO1, BTN2A1, TNFRSF1B, ADCY4, SCAMP2, MCFD2, UBE2N, FADS3, TOP3B, MST1, URI1, SP4, NFKBID, SLC26A6, UBE2D3, SNHG11, ZMYND10, RPL34, CBR3,
JAML, APBB3, IFRD1, MAP4K1, TMEM143, MAP3K6, BMI1, EEF1D, VPS52, RCC1, UBA7, CDK12, USP1, ATP6V0C, ANXA11, SULT1A2, H4C8, SPSB3, MUTYH, E2F2, SPATA20, TXNRD2, SP3, LDLR, PILRB,
ARFGAP2, RASAL1, PHIP, ANO10, ASCC3, SLC33A2, PPHLN1, CNN2, DEF8, EIF4EBP2, AMY1B, NCAPD3, YWHAQ, THAP12, IPCEF1, MCM4, PSG9, TMEM9, OTUD4, PYROXD2, NCOR2, BRD9, MAT2B, APBA3, NOP58,
BIRC6, PUM3, COQ10B, EIF2AK1, RPP21, STX5, FXYD2
